Organism: Homo sapiens
Source: Enrichr library LINCS L1000 Chem Pert
Set type: genes differentially expressed after treatment with a drug or compound
Resource: https://clue.io/

Up-regulated or higher (67):
COL4A3, MTHFD2, LOC145678, PIGB, HUNK, ESYT1, NUP210, NUP50, TGM2, CAPN10, PUF60, MAP4K5, FBXO21, TM9SF1, PRR14, CNPPD1, PDS5A, ITPR1, CCDC144A, TAPBPL, AVEN, ATN1, HACL2, IGFALS, COMMD4,
IKBKB, HUS1, ID4, PPM1B, DGCR6L, PCLAF, ATF5, PPFIBP2, NPRL3, P2RY13, LGI1, IFNW1, GLI2, CRYZ, SLC5A6, IGHA1, CTRB2, NIPSNAP1, CNOT6, ETAA1, CASP6, CEP85, MOG, AGER, CTTN,
HBB, DCPH1, NOP14-AS1, FUBP1, ADK, DNM1L, IFT74, KIR3DL1, GMNN, BAZ2A, FAM182B, GET3, HNRNPA3, KCNK5, NPR2, NPHP4, CACNA1G

Down-regulated or lower (61):
ADAR ADGRB3 ADM AIMP2 AMACR ANXA2 AP1M2 ARHGAP35 ATP6V1D ATXN7L1 AURKA BABAM2 BHLHE40 BTC CACNA1I CARMIL1 CCL19 CCPG1 CD7 CD86 CDC14B CFLAR CIB2 COL8A1 CPNE6
DAXX DHRS2 ESRP2 ESS2 FAM149B1 FIRRM GALNT2 GAP43 GTF2E2 HCG4 HOOK2 KXD1 MRPL19 MRPS2 NGRN OPLAH PIN1 PSMC6 PTGS1 PTK2B PVRIG QTMAN RAD9A RBM15B RETREG2
RFC2 RRP8 RSU1 SCP2 SH3BP5 SIRT5 SKIC2 SNCA SPX TIMELESS TOR1A

Set: CPC014 A549 24H-mls-0091943.0001-10.0
